Organism: Homo sapiens
Source: CM4AI KOLF21J CRISPRi Gene Perturbation Atlas, Harmonizome

Up-regulated genes (258):
PRSS27, PLK5, IL33, TMEM238L, ISL1, RASAL3, KCNA2, GRAP, UGT2B4, CITED1, PLOD1, PLCXD3, FOXJ1, DMTN, SETD9, DNASE1L2, GOLGA6C, GREM1, LHX5, PCDHB4, DAPL1, PDCD5, MED23, RFPL3, TTLL8,
TAB2, SCGB1A1, TGM3, HCRTR2, SIGLEC7, CDHR2, MRGPRX3, ACY3, TENT5B, KCNMB1, SPAG6, FAM151A, NUDT16, TPTE, GJA5, MUC13, TRIM15, DUSP13B, SEL1L2, COX7B2, MIA, IFT80, ALOX15B, RIF1, ETV3L,
FABP9, HES7, ASAH2, TRIM73, MACIR, OSTN, PAG1, USP39, AQP1, CHRNA10, FGF17, CCNO, CD53, SLC43A2, AZGP1, KCTD16, C22orf15, ARMS2, CSKMT, SLC2A4RG, VSTM2L, KCNN4, BRINP2, LONRF1, ZNF534,
NTRK2, GPR68, PRR35, CPHXL2, CDH22, CPA3, NUTM2A, TSGA13, CCR3, NOTUM, H1-1, RIIAD1, USP50, TMEM100, KRT72, TNFRSF19, AVP, KCNJ8, ZACN, LPA, S100A14, LHX2, PTX3, GLYATL1B, GPR35,
IMPG2, ZFAND1, CFAP45, CARD9, NLRP8, ROPN1, WDPCP, PDYN, GPR12, SELPLG, SLC52A1, KLK11, OCIAD2, C9, KLK6, SPON2, ANKRD2, VCAM1, SMC2, MYO19, PHC2, KRTAP13-4, IHO1, NR2F2, TBX10,
NHLH1, GFI1B, TAF1L, TMEM147, IFIT2, SLC11A1, PPEF2, OR5A1, GCC1, RNF39, PNPLA1, ERMN, SDK1, ZNF132, ANKRD63, MUC22, PRSS22, GATA6, LY6H, GRAPL, PRICKLE3, RNF183, GALNT5, SMIM41, BLOC1S2,
C9orf50, QRFPR, IRF8, MSRB3, GPR151, UBOX5, PTPRN, AKR1C2, TRIM77, TRIM23, GDF10, C9orf152, CD5, MEIG1, SLC16A11, STARD13, OR2T8, MRLN, LTA, MDGA1, AMER2, UBXN10, CFAP410, OC90, CAPS,
ZGLP1, LY96, NPPC, PRR18, BEND3, OR51I2, ANKRD7, CXCL16, MYO1G, DAND5, OR52N2, FAM209A, DHRS9, GGACT, TCEANC2, ABCA10, MOG, CIDEA, KIF12, RND3, CHRNB3, SARM1, ABCC11, GLIPR1L2, VWA3B,
SHPRH, CATSPER3, LMNTD2, IGFL3, KCNF1, ST6GALNAC3, MAGED4, ZNF251, TNFSF10, NXPE1, CLRN1, NR1H4, ARHGAP5, TP53AIP1, MST1, TRPV5, CHRDL2, ADAM23, TTC36, PDCD1, OR2B6, DRD1, CRACDL, PRPH, RIPK2,
CEP135, PCDHB11, SCN2B, PGLYRP2, KCNJ9, PDE6A, MZB1, HRG, CTDSPL, HNF1A, NACA2, RSPH4A, DPYD, GPR62, TNFRSF18, PTPN22, PTGDR2, NRN1, KCNE1, WNT10B, RARB, ARL14EPL, POLR2M, FRMPD1, RTL9,
IL6, PRAMEF20, ATP6V0D2, EIF4E1B, GPR61, LOC102724877, IFITM10, CDH10

Silenced gene: CBR4
